# 5Hmc Data Lines Antioxidant GSE103850 1

Organism: Homo sapiens
Source: Enrichr library RNAseq Automatic GEO Signatures Human
Set type: genes differentially expressed between conditions of a GEO RNA-seq study

Up-regulated or higher (250):
AARS1 ABC7-42404400C24.1 ABCA12 ABCC3 ABHD4 ABTB1 ACSL1 ACSS2 ADGRF1 ADGRG1 ADM2 AHDC1 AHNAK2 AIFM3 AJUBA AKIP1 ALDH1L2 ANKRD11 ANKRD22 ANKRD9 APBB2 APC2 APOL6 ARG2 ARHGEF2
ARTN ASNS ATF3 ATP6V0A1 BHLHE41 BIN1 BLVRB BRI3 C22orf46P CCPG1 CELSR3 CGA CHAC1 CLCN5 CLEC7A CLGN CLIC4 CLIP2 CLIP4 CLN3 CTH CYP1A1 CYP1B1 DDIT3 DDIT4
DDR2 DHX58 DNASE2 DOCK6 EDEM2 EIF1 ELFN2 ERBB2 ERN1 ERP29 ESPN ETV4 ETV5 FAM107B FAM157A FAM20C FAM241B FBXO2 FBXO44 FGF11 FGF21 FLCN FLRT1 FLYWCH1 FNIP1
FOSL2 FRMD8 FRRS1 FTH1 FTL FURIN FYRD1 FZD6 GABARAPL1 GADD45A GALNT3 GCC1 GDF15 GLI4 GLYATL2 GNPDA1 GPNMB GPR137 GPRC5C GPT2 GRAMD1B GREP1 HINT3 HKDC1 HMOX1
HS1BP3 HSPA13 IGF2R IL18 IL1RN INHBE JADE2 JDP2 KAZALD1 KCNG1 KCTD15 KIF21B KIF3C KLHL24 LAMB3 LAMC2 LARP6 LINC03040 LIPG LMNTD2 LMO4 LPAR5 LPIN1 LPIN2 LRATD2
LYST MAFG MC1R MGLL MIA2 MOCOS MPPE1 MR1 MTHFD2 MTHFR MTRNR2L1 MTRNR2L10 MTRNR2L12 MTRNR2L4 MTRNR2L6 MTRNR2L8 MYO15B MYORG NEU1 NIBAN1 NOS3 NPAS2 NPC2 NQO1 NUPR1
NWD1 OLFML3 OSTM1 OTUB2 P2RY11 PARP3 PCK2 PER1 PFKFB2 PHGDH PHLDA1 PINK1 PIP4P1 PKMYT1 PLA2G3 PLEC PNPLA6 POU2F3 PRNP PRRG4 PRSS16 PSAT1 PXDC1 PXK RAB29
RGS3 RNF150 RNF152 RP11-34P13.15 RPLP0P2 RPS6KA2 RRAGC RRAGD RSRP1 RTCA S100P SARS1 SCNN1D SDCBP2 SEL1L3 SEMA7A SERINC2 SESN2 SEZ6L2 SGPL1 SLC16A13 SLC17A5 SLC1A4 SLC1A5 SLC2A3P1
SLC38A2 SLC3A2 SLC43A1 SLC48A1 SLC66A1 SLC6A9 SLC7A11 SLC7A5 SLCO4A1 SMIM29 SMOX SMPD1 SNPH SPIRE1 STC2 STX3 SYBU SYNE3 TBC1D16 TES THNSL2 TINCR TMEM144 TMEM154 TMEM268
TMEM45B TMEM8B TNFRSF12A TNFSF9 TP53I13 TPBG TPD52L1 TPP1 TRIB3 TSC22D3 UAP1L1 ULBP1 ULBP2 UPP1 USP20 VAT1 VEGFA VIPR1 WARS1 WASH2P WIPI1 YBX2 ZFAND3 ZFYVE1 ZXDC

Down-regulated or lower (250):
AC013461.1, ACAD9, ACTL8, ADK, ADSL, ADSS2, AIF1L, AK2, ALDH1B1, ANAPC15, ANAPC5, ANGPT1, ANP32A, ANP32E, ANPEP, APEH, ARHGDIB, ATP13A5, ATP5F1A, ATP5MC1, ATPAF1, ATPSCKMT, ATXN10, AURKA, AXIN2,
B4GALT5, BCCIP, BIRC5, BRD9, BTF3, BUB1, BZW2, C1QBP, CA2, CAD, CALR, CAV1, CBX3, CCN1, CCN2, CCNB1, CCT2, CCT3, CCT5, CCT6A, CD24, CDC20, CDCA3, CDCA7, CENPE,
CENPF, CNGA2, COPS6, CP, CTNNB1, CTSC, DARS1, DDX1, DDX39B, DEPDC1B, DIO2, DLGAP5, DPP4, EBNA1BP2, EDN1, EFHD1, EGLN3, EIF3B, EIF3C, EIF4A1, EIF4G1, EIF5A, ENC1, ENO1, ERP27,
EXOSC5, FBL, FGF2, FKBP4, FOXI1, GABRP, GATB, GFUS, GNL3, GPD1L, H1-2, H3-3A, HAS3, HAUS7, HELLS, HGH1, HMGB1, HMGB1P5, HMGB3, HMGN1, HMGN2, HNRNPA1, HNRNPA3, HNRNPD, HNRNPDL,
HNRNPK, HSP90AB1, HSP90B1, HSPA8, IFFO2, IGFBP3, IGFBP4, IGSF23, ILF2, IPO4, IVNS1ABP, KARS1, KCNK3, KCTD12, KDR, KIF20A, KIF23, KIF5C, KIT, KLK10, KLK6, KPNA2, KRT18, KRT4, KRT5,
KRT79, KTN1, KYNU, LBH, LIG1, LMNB1, LYAR, MANF, MAOA, MARCKS, MDH1, MED12, MEST, MGP, MKI67, MPI, MRPL1, MRPL3, MRPS27, MRTO4, MT1X, MTHFD1, MYBBP1A, MYC, MYEOV,
NCAPG, NEFH, NHP2, NME1, NME1-NME2, NOLC1, NOP56, NPM1, NRP1, NUCLEOLIN, NUDT3, NUP88, ODC1, OLA1P3, PA2G4, PAICS, PALMD, PEG10, PGAM1, PGAM5, PGK1, PI3, PLAU, PLK2, PPA1,
PPIA, PPM1G, PPT1, PRKDC, PRMT1, PRMT5, PROM1, PSMD8, PTDSS1, PTMA, RAN, RANBP1, RBM25, RBM3, RGS2, RNF145, RP11-512M8.5, RP1L1, RPL23A, RPL35A, RPL5, RPL7L1, RPS24, RRP7A, RSL1D1,
RUVBL1, S100A2, S100A3, S100A8, SACK1D, SCIN, SELENOW, SEMA6A, SERBP1, SLC12A2, SLC1A3, SLIRP, SMARCC1, SNCAIP, SPAG5, SRI, SRSF2, SRSF6, SRSF7, STAC2, STC1, STEAP4, STIP1, SUCLG2, SYNCRIP,
TAGLN2, TANK, TCF25, TGFB2, TNS3, TOMM20, TPI1, TPX2, TRA2B, TRAP1, TUBA1B, TUFM, TYMS, U2SURP, UCP2, UNG, UQCRC2, VARS1, WDR4, WDR46, XAGE2, XRCC5, YBX3, YWHAE, YWHAQ

Study: GSE103850
